Set: estradiol 5757 mouse GSE2195 sample 3624
Species: Mus musculus
Database: Enrichr library Drug Perturbations from GEO
Study: GSE2195
Set type: genes differentially expressed after treatment with a drug or compound
Resource: http://www.ncbi.nlm.nih.gov/geo/

Up-regulated or higher (307):
9530068E07Rik, A2m, Acaa2, Acss1, Acta1, Actg2, AI506816, Akr1a1, Alas1, Aldoa, Alox12e, Alox15, Alpl, Ampd3, Angptl2, Anpep, Anxa1, Anxa2, Ap1s1, App, Arf1, Arf5, Arfgef1, Arg1, Armc10,
Arpc1b, Arpc2, Arpc3, Asah1, Atox1, Atp1a1, Atp1b3, Atp5f1c, Atp5f1e, Atp6v0e, Atp6v1a, B2m, B4galt1, Bbln, Bcat1, Bhlhe40, Blnk, Bsg, Btg2, C3, Ca12, Ca2, Capn5, Capns1, Cavin3,
Cd14, Cd164, Cd24a, Cd9, Cdc42se1, Cdcp1, Cdo1, Ceacam1, Cebpb, Cebpd, Cfh, Cfhr4, Cfi, Chchd10, Clca1, Cldn3, Cldn7, Clic1, Clk1, Clu, Cndp2, Cog6, Col1a2, Col5a2, Col6a1,
Col6a2, Col6a3, Cox6a1, Cp, Cpt1a, Crip1, Cryz, Cstb, Ctdsp2, Ctsa, Ctsb, Ctsd, Ctsh, Ctsl, Ctss, Cyb5a, Cyba, Cyfip1, Cystm1, Dazap2, Dcn, Ddit4, Dio2, Dnaaf10, Dsp,
Dstn, Echs1, Ehmt2, Eif3k, Elf3, Eln, Elovl5, Eno1b, Ephx1, Esd, Ezr, F3, Fam20c, Fam3d, Fcgbp, Foxo3, Ftl1-ps2, Fxyd3, G6pd2, G6pdx, Gabarap, Gabarapl1, Gadd45a, Gadd45g, Gapdh,
Gbp2, Gbp3, Gja1, Gjb2, Glmp, Gng12, Gng5, Golm1, Gpi1, Gpx3, Grb7, Grn, Gsto1, Gstt2, Gtf2f2, Gsr, H2-D1, H2-K1, H2-K2, H2-Q7, Hcfc1r1, Hgfac, Hgs, Higd2a, Hoxb6,
Hsd11b2, Hsd17b11, Htra1, Dap, Ier3, Ifi27l2a, Ifitm3, Igf2bp2, Igfbp6, Il10rb, Inhbb, Irag1, Irf9, Itih5, Jund, Kcnk1, Klf4, Krt18, Krt19, Krt7, Krt8, Lamb3, Lamc2, Lamp1, Lamp2,
Laptm4a, Lcn2, Ldha, Lgals3, Lgals3bp, Lgals9, Llgl2, LOC67527, Lpp, Lrg1, Ltf, Lum, Ly6a, Ly6e, Med24, Mfge8, Mknk2, Msrb1, Mt1, Mt2, Muc1, Mug3-ps, Mx1, Myadm, Myh11,
Myh14, Myl12b, Naga, Ndufa7, Ndufb5, Ndufs2, Npc2, Nucb1, Ogn, Pabpc1, Padi1, Padi2, Pcp4, Perp, Pgk1, Pglyrp1, Pigr, Plac8, Plac9, Plekhb2, Plet1, Plk3, Plp2, Pnp, Pnpla2,
Prkab1, Prnp, Prom1, Prr13, Prxl2a, Psmb10, Psmb8, Psmd3, Ptp4a1, Qars1, Ramp3, Rasa4, Reep5, Rela, Rgs3, Rhoq, Rin2, Rnase4, Rnasek, Rnaset2a, Rnf149, Rpl10a, Rpl18, Rpl27a-ps4, Rps27rt,
S100a11, Sat1, Sdhd, Sec61a1, Sem1, Serinc3, Serping1, Spp1, Shisa5, Slc39a4, Slc39a8, Slc44a4, Slc60a1, Smdt1, Smpdl3a, Snx6, Sox4, Sox7, Sprr1a, Sprr2a1, Sprr2b, Sprr2e, Sprr2f, Sprr2g, Sprr2i,
Sprr2j-ps, Sqstm1, St6galnac2, Stat3, Tacstd2, Tagln, Tcn2, Tgfb1i1, Tgif1, Tmed10, Tmem176a, Tmem176b, Tmod3, Tmsb10, Tmsb4x, Tpi1, Trim25, Trp53inp2, Tspo, Ubb, Ube2r2, Ubl5, Ugdh, Ugt1a10, Uqcrh,
Vamp8, Vmp1, Wfdc2, Ybx1, Ypel3, Zfand5, Zfp36l1

Down-regulated or lower (293):
Aamp, Acta2, Actb, Adgrl1, Ahnak, Akt1, Alyref, Anapc11, Anapc5, Anp32b, Anp32e, Apcdd1, Apoe, Arglu1, Arhgdia, Arl2bp, Armcx2, Atp5mj, Atp6v1g1, Azin1, Banf1, Bpifb1, Bpnt2, Calb1, Calm1,
Calm2, Calu, Cbx3, Cbx6, Ccl21a, Ccna2, Ccnd1, Cct7, Cd63, Cd74, Cd93, Cd99, Cdh5, Cdk2ap1, Cdkn1c, Cdt1, Cfl1, Ckb, Cks1b, Cltc, Cnbp, Cnn3, Col15a1, Cox6c, Cpe,
Cpxm2, Crtap, Csnk1g2, Ctps1, Cyc1, Ddah2, Ddx39b, Ddx5, Dek, Dnaja1, Dnajc10, Dnmt1, Dynll1, Eef1a1, Eef1d, Eef2, Eid1, Eif1, Eif1b, Eif3j1, Elavl1, Emd, Emp1, Eng, Erh,
Extl3, Fbl, Fkbp1a, Fkbp4, Fkbp9, Fmo1, Fscn1, Fto, Gas6, Gata2, Gdf10, Gli1, Gm11847, Gm15772, GM19558, Gnai3, Gnas, Gpc1, Gpc3, Gps1, Gsk3a, Gsn, Gstm1, Gstp1, Gtf2i,
H19, H1f0, H2ac6, H2ax, H2az1, H3f3b, Hba-a1, Hdc, Hint1, Hk1, Hmgn1, Hmgn2-ps1, Hnrnpa2b1, Hnrnpd, Hnrnph1, Hnrnpm, Hoxa11, Hoxd11, Hsp90aa1, Hsp90ab1, Hsp90b1, Hspa1a, Hspa5, Hspa9, Hspd1,
Hsph1, Id1, Id2, Id4, Idh2, Igfbp3, Igfbp4, Il11ra3, Impdh2, Islr, Itgb1, Itm2c, Jak1, Kctd12, Kdelr3, Kif22, Lama2, Lats2, Lgals1, Lmna, Lrrc58, Lsm7, Lsp1, Ltbp4, Ly6c1,
Macf1, Maged1, Maged2, Marcks, Marcksl1, Mbtps1, Mcm2, Mcm3, Mcm4, Mcm5, Mcm7, Mdk, Mgp, Mlf2, Morf4l1, Morf4l2, Mprip, Mrfap1, Msn, Msx1, Myh9, Ndp, Ndufv1, Nop10, Npnt,
Nt5dc2, Nucleolin, Nudt4, Nutf2, Oaz2, Id3, Papss1, Pcbp1, Pcdhga10, Pcna, Pcolce, Pdcd4, Penk, Pkdcc, Pkm, Plat, Pltp, Pold2, Polr2g, Postn, Ppia, Prc1, Prdx1, Prkar1a, Prmt1,
Psmc2, Ptges3, Ptma, Pum2, Ran, Ranbp1, Rarres2, Rflnb, Rhob, Rpa1, Rpl13, Rpl21, Rpl22l1, Rpl23a, Rpl3, Rpl36, Rpl37, Rpl41, Rpl5, Rpl8, Rplp0, Rplp1, Rps11, Rps15a, Rps16-ps2,
Rps17, Rps19, Rps2, Rps23, Rps24, Rps27a, Rps3, Rps3a1, Rps4x, Rps5, Rps6, Rps7, S100a6, Sar1a, Septin7, Serpinh1, Sfrp2, Siva1, Slc29a1, Smc4, Smoc2, Snrpb, Snrpd2, Snu13, Sox17,
Sparcl1, Spock2, Sptbn1, Srm, Srsf2, Ssrp1, Stmn1, Sumo3, Svil, Tceal9, Tcf12, Tcf19, Tcf21, Tgfbi, Thy1, Timm13, Timp3, Tle5, Tmem119, Tmem165, Tmpo, Top2a, Tpm1, Tpt1, Tra2b,
Trim28, Tuba1a, Tuba1b, Tuba1c, Tubb3, Tubb5, Tubb6, Twist2, U2af1, U2af2, Uba2, Ube2l3, Uhrf1, Usp1, Wdr5, Wdr6, Zbtb20, Zmynd11
